Organism: Homo sapiens
Source: Harmonizome dataset Tahoe Therapeutics Tahoe 100M Perturbation Atlas
Set type: drug perturbation
Association: gene-drug perturbation associations by differential expression of gene following drug perturbation
Measurement: gene expression by RNA-seq

Increased expression (100):
IMMP2L RAD51B TXNRD1 TRIO CRIM1 ZFAND3 RPL5 BABAM2 ZNF292 ANXA5 ZCCHC7 WSB1 ERRFI1 EXOC4 CMSS1 SRGAP1 PUM2 TANC2 BBX ARID2 TMEM165 MED13L EML4 TBC1D5 WDR43
HMGA1 TNPO3 RAB7A SUPT3H VMP1 ATP13A3 PARD3 SMAD3 KCNQ5 ANKRD28 FUT8 PHLDA1 RAP1B AGFG1 MARCHF4 TFDP2 SLC4A7 ANKRD17 PTEN KCMF1 THSD4 MKLN1 TBK1 RBM25 CAMKMT
FAF1 UBE2H ZMYM2 TAS2R14 BIRC6 KMT2E ARB2A PCBP2 CAPZA1 PTPN12 RTN4 PPP2R2A KLF7 PHF21A NR6A1 BRAF COG5 UBE2K PA2G4 NCKAP1 SRPK2 NUDT3 PALS2 WWOX RUSC2
PTK2 UBAP2L IGF2BP3 LGALS12 KIAA1328 EGFR CDYL PHIP NF1 XPOT FAM168A HMGA2 KCNMA1 NUP58 FMNL2 SNX9 SYNCRIP SMC4 RNF38 PRPF8 DLG1 WDPCP MAPK8 GRAMD1B RFX7

Decreased expression (100):
- AKAP12 (A-kinase anchoring protein 12)
- TFPI2 (tissue factor pathway inhibitor 2)
- YBX3 (Y-box binding protein 3)
- HSP90B1 (heat shock protein 90 beta family member 1)
- HSP90AB1 (heat shock protein 90 alpha family class B member 1)
- HSPA5 (heat shock protein family A (Hsp70) member 5)
- CANX (calnexin)
- TMSB10 (thymosin beta 10)
- NPM1 (nucleophosmin 1)
- ACTG1 (actin gamma 1)
- KTN1 (kinectin 1)
- MCL1 (MCL1 apoptosis regulator, BCL2 family member)
- EEF2 (eukaryotic translation elongation factor 2)
- ITPR2 (inositol 1,4,5-trisphosphate receptor type 2)
- CALM2 (calmodulin 2)
- GOLGB1 (golgin B1)
- AHNAK (AHNAK nucleoprotein)
- DNAJA1 (DnaJ heat shock protein family (Hsp40) member A1)
- EIF2AK2 (eukaryotic translation initiation factor 2 alpha kinase 2)
- BRD2 (bromodomain containing 2)
- HNRNPU (heterogeneous nuclear ribonucleoprotein U)
- MYH9 (myosin heavy chain 9)
- TPT1 (tumor protein, translationally-controlled 1)
- SYNE2 (spectrin repeat containing nuclear envelope protein 2)
- KRT18 (keratin 18)
- KDM3A (lysine demethylase 3A)
- DDX5 (DEAD-box helicase 5)
- HLA-B (major histocompatibility complex, class I, B)
- NIPBL (NIPBL cohesin loading factor)
- TAX1BP1 (Tax1 binding protein 1)
- INTS6 (integrator complex subunit 6)
- H1-0 (H1.0 linker histone)
- CLTC (clathrin heavy chain)
- RPS2 (ribosomal protein S2)
- LRRC23 (leucine rich repeat containing 23)
- HNRNPA1 (heterogeneous nuclear ribonucleoprotein A1)
- RPS19 (ribosomal protein S19)
- SCD (stearoyl-CoA desaturase)
- PDIA4 (protein disulfide isomerase family A member 4)
- CHD4 (chromodomain helicase DNA binding protein 4)
- ELL2 (elongation factor for RNA polymerase II 2)
- CAVIN1 (caveolae associated protein 1)
- PTMA (prothymosin alpha)
- APLP2 (amyloid beta precursor like protein 2)
- PARP14 (poly(ADP-ribose) polymerase family member 14)
- WNT2B (Wnt family member 2B)
- YWHAB (tyrosine 3-monooxygenase/tryptophan 5-monooxygenase activation protein beta)
- UBB (ubiquitin B)
- SET (SET nuclear proto-oncogene)
- YBX1 (Y-box binding protein 1)
- DSPP (dentin sialophosphoprotein)
- HNRNPC (heterogeneous nuclear ribonucleoprotein C)
- ASH1L (ASH1 like histone lysine methyltransferase)
- DNAJC5 (DnaJ heat shock protein family (Hsp40) member C5)
- UBC (ubiquitin C)
- SETX (senataxin)
- EIF1 (eukaryotic translation initiation factor 1)
- DDX17 (DEAD-box helicase 17)
- MYL12B (myosin light chain 12B)
- MYL12A (myosin light chain 12A)
- KIF5B (kinesin family member 5B)
- RPL3 (ribosomal protein L3)
- RPS27A (ribosomal protein S27a)
- LOC102724023 (glutamine amidotransferase class 1 domain containing 3B)
- TPM2 (tropomyosin 2)
- EGR1 (early growth response 1)
- G3BP2 (G3BP stress granule assembly factor 2)
- PDLIM5 (PDZ and LIM domain 5)
- HSPA8 (heat shock protein family A (Hsp70) member 8)
- CDK12 (cyclin dependent kinase 12)
- EIF3A (eukaryotic translation initiation factor 3 subunit A)
- NR4A1 (nuclear receptor subfamily 4 group A member 1)
- FTL (ferritin light chain)
- VCL (vinculin)
- HNRNPH1 (heterogeneous nuclear ribonucleoprotein H1)
- B2M (beta-2-microglobulin)
- CALR (calreticulin)
- STK4 (serine/threonine kinase 4)
- CUL4B (cullin 4B)
- EIF4A1 (eukaryotic translation initiation factor 4A1)
- EIF4G2 (eukaryotic translation initiation factor 4 gamma 2)
- PLEC (plectin)
- DNAH14 (dynein axonemal heavy chain 14)
- SPTAN1 (spectrin alpha, non-erythrocytic 1)
- MKI67 (marker of proliferation Ki-67)
- RIMS2 (regulating synaptic membrane exocytosis 2)
- IER3 (immediate early response 3)
- TTC3 (tetratricopeptide repeat domain 3)
- TPM4 (tropomyosin 4)
- IFI6 (interferon alpha inducible protein 6)
- SEC61G (SEC61 translocon subunit gamma)
- HNRNPK (heterogeneous nuclear ribonucleoprotein K)
- WBP11 (WW domain binding protein 11)
- COPB2 (coat protein complex I subunit beta 2)
- KDM4B (lysine demethylase 4B)
- GAPDH (glyceraldehyde-3-phosphate dehydrogenase)
- RPL38 (ribosomal protein L38)
- GON4L (gon-4 like)
- ARF1 (ARF GTPase 1)
- NCAPD2 (non-SMC condensin I complex subunit D2)

Gene list: Hydroxyurea_NCI-H23
Hydroxyurea perturbation in NCI-H23 cell line (Tahoe Therapeutics)
